Uridine_HepG2/C3A
Homo sapiens, Harmonizome dataset Tahoe Therapeutics Tahoe 100M Perturbation Atlas

Uridine perturbation in HepG2/C3A cell line (Tahoe Therapeutics)

Set type: drug perturbation
Association: gene-drug perturbation associations by differential expression of gene following drug perturbation
Measurement: gene expression by RNA-seq

Increased expression (100):
- DSPP (dentin sialophosphoprotein)
- HSP90AB1 (heat shock protein 90 alpha family class B member 1)
- FBF1 (Fas binding factor 1)
- MYH9 (myosin heavy chain 9)
- ENO1 (enolase 1)
- TF (transferrin)
- HSPD1 (heat shock protein family D (Hsp60) member 1)
- TRIM26 (tripartite motif containing 26)
- SPTBN1 (spectrin beta, non-erythrocytic 1)
- KDM3A (lysine demethylase 3A)
- HSP90B1 (heat shock protein 90 beta family member 1)
- PEG3 (paternally expressed 3)
- HSPA5 (heat shock protein family A (Hsp70) member 5)
- NEDD9 (neural precursor cell expressed, developmentally down-regulated 9)
- EEF2 (eukaryotic translation elongation factor 2)
- RPL3 (ribosomal protein L3)
- RPS2 (ribosomal protein S2)
- DDIT4 (DNA damage inducible transcript 4)
- AKAP12 (A-kinase anchoring protein 12)
- PPP1R15A (protein phosphatase 1 regulatory subunit 15A)
- PTTG1IP (PTTG1 interacting protein)
- HNRNPU (heterogeneous nuclear ribonucleoprotein U)
- MDM2 (MDM2 proto-oncogene)
- GPC3 (glypican 3)
- A2M (alpha-2-macroglobulin)
- EEF1G (eukaryotic translation elongation factor 1 gamma)
- SOD2 (superoxide dismutase 2)
- MAN1A1 (mannosidase alpha class 1A member 1)
- AHSG (alpha 2-HS glycoprotein)
- RPS27A (ribosomal protein S27a)
- EIF3A (eukaryotic translation initiation factor 3 subunit A)
- NFE2L1 (NFE2 like bZIP transcription factor 1)
- NIPBL (NIPBL cohesin loading factor)
- RPL4 (ribosomal protein L4)
- HNRNPA1 (heterogeneous nuclear ribonucleoprotein A1)
- ATP1B1 (ATPase Na+/K+ transporting subunit beta 1)
- AFDN (afadin, adherens junction formation factor)
- OLA1 (Obg like ATPase 1)
- PTMA (prothymosin alpha)
- SPAG9 (sperm associated antigen 9)
- PDIA6 (protein disulfide isomerase family A member 6)
- SDC4 (syndecan 4)
- HDLBP (high density lipoprotein binding protein)
- ANO6 (anoctamin 6)
- NCOA4 (nuclear receptor coactivator 4)
- SERINC1 (serine incorporator 1)
- MTUS1 (microtubule associated scaffold protein 1)
- MATR3 (matrin 3)
- RLF (RLF zinc finger)
- TPT1 (tumor protein, translationally-controlled 1)
- ZFAND3 (zinc finger AN1-type containing 3)
- RPL11 (ribosomal protein L11)
- CPE (carboxypeptidase E)
- BNIP3 (BCL2 interacting protein 3)
- VPS54 (VPS54 subunit of GARP complex)
- KRT8 (keratin 8)
- EIF1 (eukaryotic translation initiation factor 1)
- RPL13A (ribosomal protein L13a)
- CALM2 (calmodulin 2)
- CALR (calreticulin)
- TPM4 (tropomyosin 4)
- HNRNPR (heterogeneous nuclear ribonucleoprotein R)
- HADHA (hydroxyacyl-CoA dehydrogenase trifunctional multienzyme complex subunit alpha)
- EEF1A1 (eukaryotic translation elongation factor 1 alpha 1)
- YME1L1 (YME1 like 1 ATPase)
- SET (SET nuclear proto-oncogene)
- FXR1 (FMR1 autosomal homolog 1)
- HELZ (helicase with zinc finger)
- RSL1D1 (ribosomal L1 domain containing 1)
- SF3B1 (splicing factor 3b subunit 1)
- RPL37 (ribosomal protein L37)
- H1-0 (H1.0 linker histone)
- SF3B2 (splicing factor 3b subunit 2)
- YES1 (YES proto-oncogene 1, Src family tyrosine kinase)
- PUM2 (pumilio RNA binding family member 2)
- PTPRM (protein tyrosine phosphatase receptor type M)
- RBPJ (recombination signal binding protein for immunoglobulin kappa J region)
- HDGF (heparin binding growth factor)
- USP3 (ubiquitin specific peptidase 3)
- IGF2R (insulin like growth factor 2 receptor)
- RPS3 (ribosomal protein S3)
- APLP2 (amyloid beta precursor like protein 2)
- IFRD1 (interferon related developmental regulator 1)
- PEG10 (paternally expressed 10)
- NAP1L1 (nucleosome assembly protein 1 like 1)
- LYZ (lysozyme)
- ARIH1 (ariadne RBR E3 ubiquitin protein ligase 1)
- APOE (apolipoprotein E)
- ZNF292 (zinc finger protein 292)
- QKI (QKI, KH domain containing RNA binding)
- ACSL4 (acyl-CoA synthetase long chain family member 4)
- DNAJA1 (DnaJ heat shock protein family (Hsp40) member A1)
- ASXL1 (ASXL transcriptional regulator 1)
- ATF3 (activating transcription factor 3)
- KRT18 (keratin 18)
- CAMTA1 (calmodulin binding transcription activator 1)
- SDC2 (syndecan 2)
- SELENOP (selenoprotein P)
- GDF15 (growth differentiation factor 15)
- CRY1 (cryptochrome circadian regulator 1)

Decreased expression (100):
- SERPINA1 (serpin family A member 1)
- IGF2 (insulin like growth factor 2)
- SERPINE1 (serpin family E member 1)
- PLCB1 (phospholipase C beta 1)
- MT2A (metallothionein 2A)
- GAPDH (glyceraldehyde-3-phosphate dehydrogenase)
- FNDC3B (fibronectin type III domain containing 3B)
- SERPINA3 (serpin family A member 3)
- TIMP1 (TIMP metallopeptidase inhibitor 1)
- SLC38A2 (solute carrier family 38 member 2)
- DCBLD2 (discoidin, CUB and LCCL domain containing 2)
- ITGA2 (integrin subunit alpha 2)
- EHBP1 (EH domain binding protein 1)
- GPC6 (glypican 6)
- ITGAV (integrin subunit alpha V)
- MAML2 (mastermind like transcriptional coactivator 2)
- IGFBP1 (insulin like growth factor binding protein 1)
- DLC1 (DLC1 Rho GTPase activating protein)
- MRTFA (myocardin related transcription factor A)
- FOXP1 (forkhead box P1)
- GBE1 (1,4-alpha-glucan branching enzyme 1)
- ITPR2 (inositol 1,4,5-trisphosphate receptor type 2)
- FHIT (fragile histidine triad diadenosine triphosphatase)
- MALT1 (MALT1 paracaspase)
- SNTB1 (syntrophin beta 1)
- ATXN1 (ataxin 1)
- LRMDA (leucine rich melanocyte differentiation associated)
- HMGA1 (high mobility group AT-hook 1)
- SVIL (supervillin)
- PHLDA1 (pleckstrin homology like domain family A member 1)
- SLC2A3 (solute carrier family 2 member 3)
- PARD3 (par-3 family cell polarity regulator)
- VCL (vinculin)
- PTPN12 (protein tyrosine phosphatase non-receptor type 12)
- ZMYND8 (zinc finger MYND-type containing 8)
- GPAM (glycerol-3-phosphate acyltransferase, mitochondrial)
- MALRD1 (MAM and LDL receptor class A domain containing 1)
- FARP1 (FERM, ARH/RhoGEF and pleckstrin domain protein 1)
- VMP1 (vacuole membrane protein 1)
- BCL2L1 (BCL2 like 1)
- ANKRD1 (ankyrin repeat domain 1)
- FTL (ferritin light chain)
- JAG1 (jagged canonical Notch ligand 1)
- FOXO1 (forkhead box O1)
- APOB (apolipoprotein B)
- TGFBR2 (transforming growth factor beta receptor 2)
- ROCK2 (Rho associated coiled-coil containing protein kinase 2)
- AHR (aryl hydrocarbon receptor)
- NPAS2 (neuronal PAS domain protein 2)
- ZFP36L1 (ZFP36 like 1 zinc finger CCCH-type)
- RPL9 (ribosomal protein L9)
- RPS13 (ribosomal protein S13)
- LOC112694756 (uncharaterized LOC112694756)
- TMEM123 (transmembrane protein 123)
- SLC6A14 (solute carrier family 6 member 14)
- EML4 (EMAP like 4)
- TBC1D8 (TBC1 domain family member 8)
- AGAP1 (ArfGAP with GTPase domain, ankyrin repeat and PH domain 1)
- DHRS2 (dehydrogenase/reductase 2)
- GRB10 (growth factor receptor bound protein 10)
- NHSL1 (NHS like 1)
- UBASH3B (ubiquitin associated and SH3 domain containing B)
- EGR1 (early growth response 1)
- ATP10A (ATPase phospholipid transporting 10A (putative))
- PTBP3 (polypyrimidine tract binding protein 3)
- EIF2AK2 (eukaryotic translation initiation factor 2 alpha kinase 2)
- CCN2 (cellular communication network factor 2)
- TNFSF14 (TNF superfamily member 14)
- LMCD1 (LIM and cysteine rich domains 1)
- PLAC8 (placenta associated 8)
- MAGI2 (membrane associated guanylate kinase, WW and PDZ domain containing 2)
- PDE4D (phosphodiesterase 4D)
- STK39 (serine/threonine kinase 39)
- OSMR (oncostatin M receptor)
- ANKRD12 (ankyrin repeat domain 12)
- PITPNC1 (phosphatidylinositol transfer protein cytoplasmic 1)
- MAP4K3 (mitogen-activated protein kinase kinase kinase kinase 3)
- ELL2 (elongation factor for RNA polymerase II 2)
- AK1 (adenylate kinase 1)
- KLF6 (KLF transcription factor 6)
- RDX (radixin)
- ACYP2 (acylphosphatase 2)
- NKTR (natural killer cell triggering receptor)
- TNFRSF21 (TNF receptor superfamily member 21)
- SOX4 (SRY-box transcription factor 4)
- GLRX (glutaredoxin)
- BLTP1 (bridge-like lipid transfer protein family member 1)
- ITGB5 (integrin subunit beta 5)
- TMEM51 (transmembrane protein 51)
- SYNJ2 (synaptojanin 2)
- ABTB3 (ankyrin repeat and BTB domain containing 3)
- SMYD3 (SET and MYND domain containing 3)
- CENPF (centromere protein F)
- ACTR3 (actin related protein 3)
- DOCK4 (dedicator of cytokinesis 4)
- TTC28 (tetratricopeptide repeat domain 28)
- BIRC6 (baculoviral IAP repeat containing 6)
- EIF4G3 (eukaryotic translation initiation factor 4 gamma 3)
- KPNA4 (karyopherin subunit alpha 4)
- PNPT1 (polyribonucleotide nucleotidyltransferase 1)
